Set: BCL11B KO MOUSE GSE9330 CREEDSID GENE 28
Species: Mus musculus
Database: Enrichr library TF Perturbations Followed by Expression
Study: GSE9330
Set type: genes differentially expressed after knockdown, knockout, mutation or overexpression of the named gene
Resource: http://www.ncbi.nlm.nih.gov/geo/

Up-regulated or higher (354):
Dcc, Abhd14a, Abracl, Aff2, Ago4, Ahi1, Akap12, Amy1, Amz1, Angpt1, Ankrd29, Apbb2, Hap1, Appl2, Arrdc3, As3mt, Asb4, Asic2, Atp11b, B3gnt5, Bbs1, Bcl2l11, Bmp2, Bmper, Bnc2,
Bnip3, C1qa, C1qb, Cadm1, Cadps, Cadps2, Calb2, Camk1, Cat, Cbfb, Cbln4, Ccdc50, Ccdc88a, Cd44, Cd83, Cdh11, Cdh2, Cdh22, Cdh4, Cdkn1a, Celf4, Cenpc1, Cep120, Chd5, Cited2,
Clmp, Clstn2, Cntln, Cntn5, Cntnap4, Col4a4, Coprs, Cpsf6, Crh, Crim1, Ctbp2, Ctxn2, Cxcr4, Cxxc5, Cyb5b, Dact1, Dancr, Dctd, Dcx, Ddc, Ddx3y, Decr2, Dhdh, Dlk1, Dlk2,
Dlx1, Dlx2, Dmxl2, Dnajc15, Dner, Dpp10, Dusp4, Dync1i1, Dzank1, Dzip1, Dzip3, Ebf1, Ebi3, Ecel1, Echdc1, Efnb3, Eif1ax, Elavl2, Elavl4, Epha5, Ephb6, Ergic2, Ethe1, Evi5, Fam169a,
Fam199x, Fat4, Fbxo17, Fem1b, Fgf14, Fhod3, Fign, Fmnl2, Fos, Frmd6, Gabra3, Gabrg2, Gad1, Gad2, Gatm, Gfra1, Gigyf2, Gkap1, Glra2, Gnai1, Gng2, Gpr153, Grik3, Grin3a, Grm3,
Grm4, Gstm5, Gtf2ird2, Gyg1, H1f4, Hexb, Hivep1, Hk1, Hook1, Hpcal1, Hsdl2, Hspa1a, Hspa1b, Hsph1, Id4, Igsf21, Insyn2b, Irs1, Itga6, Itgb8, Itih3, Jun, Katnal1, Kcna5, Kcnd3,
Kctd12, Kdm1b, Kdm2b, Khdrbs2, Khdrbs3, Kif26b, Klf10, Klf11, Klf6, Krt1, Lamtor5, Lancl3, Lbr, Ldoc1, Lhx6, Lhx8, Lin7c, Lmo1, Lnx1, Lonrf2, Lonrf3, Lrfn2, Lrrc58, Lrrc75b, Lrrn3,
Lrrtm3, Ly86, Manba, Map1b, Mapk1ip1l, Mapk8, Marchf1, Marchf8, Meg3, Mest, Mettl8, Mex3b, Mfsd6, Mid1ip1, Mlf1, Mpped2, Mtpap, Myo16, Nap1l2, Nap1l3, Nap1l5, Nefl, Nefm, Negr1, Nek3,
Nelfb, Nell1, Nkain2, Nkain4, Nln, Nnat, Nova1, Nrp1, Nt5dc2, Nt5dc3, Ntm, Nts, Ntsr1, Nxt2, Olfm1, Olfm3, Oma1, Opcml, Ormdl1, Otor, Pacrg, Pacsin2, Pak3, Pakap, Pank4,
Pbx3, Pcdh17, Pcdh8, Pcdh9, PCDHB17P, Pclo, Pdcl, Pdzrn4, Peg3, Pgm2l1, Phlda1, Phyh, Phyhipl, Pik3ca, Pik3r3, Plagl1, Plcxd3, Plin2, Pls3, Plxnc1, Pnoc, Pou3f4, Ppm1e, Ppm1h, Ppp1r26,
Prkg1, Prom1, Prr13, Prr3, Psmb10, Ptprg, Ptpro, Purg, Pus1, Rab2b, Ralyl, Rbbp9, Rbm39, Rbp1, Rdh10, Resp18, Retreg1, Rgmb, Rhob, Rhou, Rimklb, Rims1, Rnase4, Rnf115, Rnf152,
Rpp25, Rprm, Rps6ka6, Rsbn1, Runx1t1, Sap30, Sat1, Scg2, Scgn, Sec61a2, Selenop, Sema3c, Serpini1, Sesn3, Sez6l, Shb, Shd, Sinhcaf, Sirt1, Slbp, Slc18a2, Slc25a36, Slc36a4, Slc39a10, Slc4a10,
Slc5a3, Slc6a1, Slitrk4, Smad1, Smarca1, Smug1, Snhg11, Snx8, Sorcs3, Sp3, Spata13, Spsb4, Sptssa, Srsf10, Ssbp3, St6gal2, Syn1, Syn3, Syt13, Syt9, Tab3, Tafa2, Tceal1, Tenm1, Th,
Tiparp, Tmem230, Tmem45a, Tnr, Tnrc6b, Trrap, Tsen15, Tshz1, Tshz2, Tspoap1, Txnip, Tyrobp, Unc5d, Upf3b, Usp33, Vat1l, Vegfc, Vstm2a, Vwc2l, Wsb1, Xpr1, Ypel2, Zbtb12, Zcchc12, Zdbf2,
Zfhx3, Zfhx4, Zscan26, Zup1

Down-regulated or lower (149):
Xist, Nans, Dclk3, Gng7, Ppp1r14a, Tox2, Crlf1, Reln, Pcp4l1, Nup37, Egr3, Ngef, Frem2, Arpp21, Synpr, Crabp1, Mak16, Fbxo32, Rasgrp1, Lmo7, Lamp5, Ddn, Zfand4, Gda, Tmem158,
Lratd2, Mmp17, Sult2b1, Gemin6, Dusp14, Fstl1, Gnb4, Tor2a, Cntn3, Tmem165, Plxnd1, Entpd3, Fez2, Ddias, Pde10a, Gabrd, Pycr2, Lefty2, Ndufaf2, Strip2, Hddc2, Slc35d3, Stard10, Thy1, Tesc,
Prkca, Nrros, Ccdc107, Pars2, Plekhg2, Fhit, Plcd3, Cnn2, Slc22a3, Plcxd2, Ldb2, Htr1b, Dmkn, Osbpl3, Nexn, Galnt18, Grem2, Col6a1, Accsl, Gk5, Thbs3, Rxrg, Srm, Hey1, Ankrd49,
Arhgdib, Acrbp, Trim25, Ptk2b, Bcl11b, Prmt8, Zswim7, Kcnip2, Tuba4a, Mef2c, Rasl11b, Ido1, Cxcl14, Avpi1, Hs3st5, Selenom, Kcna1, Myc, Nudt8, Nrgn, Synm, Ap3s1, Neto1, Hint2, Lpl,
Nrtn, Sh3bp4, Actr3b, Ahcy, Cpap, Dbp, Lrrc42, Snhg6, Lgi2, Ndufb10, Dynlt3, Syt10, Nenf, Ttr, Lst1, Itpka, Rasal1, Smim15, Myo5b, Crip2, Fastkd5, Marchf11, Serpine2, Tcfl5, Sgpp2,
Rasgrp2, Adcy1, Tpst1, Tsen54, Grhpr, Rprml, Ankrd63, Slc24a3, Inf2, Actn2, Vldlr, Itgb1bp1, Gpr6, Syndig1l, Nectin3, Pla2g7, Amn, Gmpr, Kcna4, Hebp1, Asb2, Brinp3, Ptrhd1, Ppp1r1b
